Set: PIP4P2
Organism: Homo sapiens
Source: Harmonizome dataset CM4AI KOLF21J CRISPRi Gene Perturbation Atlas
Set type: gene perturbation
Association: gene-gene perturbation associations by differential expression of gene A following perturbation of gene B
Measurement: gene expression by RNA-seq
phosphatidylinositol-4,5-bisphosphate 4-phosphatase 2 (NCBI Entrez Gene Database, 55529)

Increased expression (203):
ACE2 DAO RNASE6 OR6F1 STEAP4 CCIN GALR3 LGALS2 PCDHA8 OR5H6 BFSP2 LGI1 DRGX LIPC MEIKIN DHRS9 ZSWIM2 COX8C NNMT FGFBP1 GTSF1 BPIFC UTS2 PPP1R3G MYOC
TCN1 DDN SOX30 FOXG1 SLC9A3 MYH13 GRXCR1 FPR1 MS4A6E SLC22A13 MUC5B C1orf53 SKOR2 MS4A4A PCDHGB3 SLC26A4 ADGRE3 UPB1 TM4SF1 PDYN GFRA4 CRB1 NXPH4 XCL2 TLX2
SLC28A3 TMEM217 C9orf152 NTRK1 PCDH8 BHLHE40 SFTPB CA9 GFI1 TARP TNIP3 CLEC12A RPE65 TIFAB KNG1 SLC36A3 KLK3 KLK7 ZNF843 EGR3 FBXO47 KLK15 SIAH3 HTD2 COX7B2
MCCD1 C22orf42 POU2AF1 CLEC4D SELE ASDURF PLAAT4 SIDT1 PRR20G BTG4 WASL-DT FKBP1C OTP SMIM45 RASA4 CFAP276 B4GALNT2 ELOA2 FCRLB RBM24 SPACA9 C3AR1 HPX TBC1D10C HTR3C
AGR2 TAF1L TECRL POU3F3 AMER2 AMER3 KIF4B MST1 GH2 CHRM4 GATA6 TRPM8 MSGN1 RTN4RL1 SCGB1A1 MYL10 KLHL41 MCHR2 CH25H SLC22A24 KCNK4 TAF9B A3GALT2 CGA VAX2
ERMN APOBEC3H KCNIP3 PBDC1 MGAT4A DDAH2 GPR137C CASR COPS4 H2AZ1 PFN1 COX6B2 CYBA KLHDC9 DNAJC2 PCGF3 TGM2 ANGPTL7 MBOAT4 ADGRG3 ALX4 PLPP4 TAFA3 SLC17A6 ZNF575
CFAP99 AADACL3 SLC66A1 RB1 CMAS ZNF641 RPS27L QTGAL TK2 PM20D1 SLC39A13 CTXN2 C20orf96 SCARF2 COQ8A ELAPOR2 COA1 EP300 TMC7 SNX17 ANKRD35 SPCS1 ADM5 MGARP ZNF324
RANBP3L NALF1 MTPN RPP21 DOLPP1 ZBTB14 WDR13 PSMA4 ADH5 PCMT1 CNTROB IRF7 CD58 SFXN4 NHLH1 TSHR SNN PAK1IP1 MRPL52 CCNE2 RAB3GAP1 NRSN2 TTPA BNIP3L STRA6
RPS6KL1 ABTB2 RPF2

Decreased expression (131):
TMEM233, PEX12, DNAI2, SLA2, GABRD, C1QTNF12, IGSF10, FRRS1, RGPD6, MFAP5, GRK7, ERVFRD-1, THPO, IL21R, GOLGA6C, PRSS22, VIT, MYO16, EMCN, FAM153A, ARHGDIB, LIPH, CEP295NL, MSC, GYPB,
FGF4, RSPH10B, C2CD4D, H4C12, CIMAP1D, QRFP, CITED1, SERPINB8, RPS21-DT, PPP1R27, LY6H, DEPP1, UBE2QL1, CALR3, CCDC92, MTMR11, TAPBPL, LOC124900192, PCDHGA2, MEGF9, EFNB1, CEACAM19, APLP2, KIF1B, ACY1,
NBPF26, B4GAT1, RRP12, TWSG1, USP22, ZFP36, ADAMTS18, LRRC20, POU3F4, GNG11, C1QTNF4, IQCE, PAWR, RHBG, C17orf78, ZNF516, PIP4P2, PLK4, C15orf61, MALL, TNPO2, LIN28B, STAMBPL1, GSG1L, FBXL3,
FAM193A, SLC6A15, PCLO, ZNF514, PRKCZ, ARHGEF6, CYP4Z1, DCAF12L1, MRPS5, SMIM47, CLIC2, FRMD1, TEX11, C4orf50, XIRP2, REEP1, TMEM161A, SELENON, CMKLR1, PCDHA11, SMPDL3A, SEMG1, CA4, PAQR6, LYST,
PON3, SULT2B1, RAP1GDS1, USP45, RUFY1, HYDIN, TSR1, BEND6, VIPAS39, CCDC194, SBF2, ERCC3, RBM20, ZNG1E, LRRC3, FASTKD4, GNAZ, SPECC1, GFOD1, RTKN, SNX5, C2CD3, CDIPT, VEGFC, PCSK5,
AKAP11, MCOLN3, SMCHD1, DNAJB1, OSBPL10, SLC20A1
